CPC001 PC3 24H-ag-879-10.0
Homo sapiens, Enrichr library LINCS L1000 Chem Pert

Set type: genes differentially expressed after treatment with a drug or compound
Resource: https://clue.io/

Up-regulated or higher (115):
ABI2, ABR, ACTG1, ADAM28, ADCY2, ADD3, ADH5, AKAP13, AKR1C2, AKT1, ALDH1L1, ALDH3A2, AMHR2, ANP32A, AP1S1, APEH, APOE, AQP1, ARHGAP12, ARID5A, ASRGL1, ATF1, ATP6V0E1, BCKDK, BCL10,
BEX4, BTF3P11, C2CD5, CBLL1, CCL25, CCNA2, CDH3, CDHR1, CDKN2D, CEP76, CNTN1, COL8A2, CPD, CROCC, CYP2W1, DAPK1, DCAF10, DHRS2, DNAH9, DNMT3L, DPT, DPYD, DRD2, DSE, DSG1,
DST, DTL, EDA, EHD1, EMC7, EOLA1, EPN2, EPOR, ERLIN1, ETV2, FAM120A, FRY, FUBP1, FUT1, GREM2, GRID2, GRM4, GTSE1, GYS1, H2BC8, H4C1, HHEX, HNRNPH3, HSD17B11, HTR3A,
IL17RC, IMPDH1, INTS3, ITGAE, JUN, KDM3A, KIF2C, LINC03124, MAIP1, MAPRE3, MARK1, MNAT1, MSX1, MVB12B, NEU2, NEUROG3, NOSIP, OR2B2, OXA1L, PCDH7, PHKB, POLD4, POLE2, PRB1, PRKAG2,
PRPH, PSMC6, PTK2B, RBM15B, RRP8, SDHAF3, SMC1A, SNCA, TANC2, TAX1BP1, TCP11L1, TRAPPC3, UBQLN2, UNC93B1, WASHC3

Down-regulated or lower (86):
- GPATCH3 (G-patch domain containing 3)
- H2AC4 (H2A clustered histone 4)
- COL5A1 (collagen type V alpha 1 chain)
- CLTA (clathrin light chain A)
- FLJ11292
- ATP5MJ (ATP synthase membrane subunit j)
- NTRK2 (neurotrophic receptor tyrosine kinase 2)
- IDH1 (isocitrate dehydrogenase (NADP(+)) 1)
- AMH (anti-Mullerian hormone)
- APPBP2 (amyloid beta precursor protein binding protein 2)
- OXCT1 (3-oxoacid CoA-transferase 1)
- ALOX12B (arachidonate 12-lipoxygenase, 12R type)
- PTPRC (protein tyrosine phosphatase receptor type C)
- CDKL3 (cyclin dependent kinase like 3)
- IKBKE (inhibitor of nuclear factor kappa B kinase subunit epsilon)
- ALOX12 (arachidonate 12-lipoxygenase, 12S type)
- GTF2A1 (general transcription factor IIA subunit 1)
- GUCY1A2 (guanylate cyclase 1 soluble subunit alpha 2)
- WASF3 (WASP family member 3)
- ADGRE3 (adhesion G protein-coupled receptor E3)
- LINC00652 (long independently transcribed non-coding RNA 652)
- H2AC6 (H2A clustered histone 6)
- FXYD3 (FXYD domain containing ion transport regulator 3)
- FOLH1 (folate hydrolase 1)
- CHRNA4 (cholinergic receptor nicotinic alpha 4 subunit)
- PAFAH1B3 (platelet activating factor acetylhydrolase 1b catalytic subunit 3)
- BBS4 (Bardet-Biedl syndrome 4)
- PIERCE1 (piercer of microtubule wall 1)
- COX5B (cytochrome c oxidase subunit 5B)
- SNX11 (sorting nexin 11)
- NENF (neudesin neurotrophic factor)
- CD84 (CD84 molecule)
- KCNK7 (potassium two pore domain channel subfamily K member 7)
- DBN1 (drebrin 1)
- IFT122 (intraflagellar transport 122)
- EPS8L2 (EPS8 signaling adaptor L2)
- H2BC9 (H2B clustered histone 9)
- ARL1 (ARF like GTPase 1)
- HSPA13 (heat shock protein family A (Hsp70) member 13)
- ALDOA (aldolase, fructose-bisphosphate A)
- BMP1 (bone morphogenetic protein 1)
- MAPKAPK2 (MAPK activated protein kinase 2)
- STAT5B (signal transducer and activator of transcription 5B)
- CYP2C9 (cytochrome P450 family 2 subfamily C member 9)
- GPX7 (glutathione peroxidase 7)
- P2RY13 (purinergic receptor P2Y13)
- HLA-DRA (major histocompatibility complex, class II, DR alpha)
- DDOST (dolichyl-diphosphooligosaccharide--protein glycosyltransferase non-catalytic subunit)
- CDC16 (cell division cycle 16)
- DDX27 (DEAD-box helicase 27)
- STK25 (serine/threonine kinase 25)
- BTN3A1 (butyrophilin subfamily 3 member A1)
- PSME2 (proteasome activator subunit 2)
- EGFR (epidermal growth factor receptor)
- G6PC2 (glucose-6-phosphatase catalytic subunit 2)
- DAXX (death domain associated protein)
- CDC14A (cell division cycle 14A)
- NRXN2 (neurexin 2)
- ASB8 (ankyrin repeat and SOCS box containing 8)
- DDX3X (DEAD-box helicase 3 X-linked)
- COX6A1 (cytochrome c oxidase subunit 6A1)
- CNOT4 (CCR4-NOT transcription complex subunit 4)
- PHGDH (phosphoglycerate dehydrogenase)
- HADHA (hydroxyacyl-CoA dehydrogenase trifunctional multienzyme complex subunit alpha)
- CLEC1B (C-type lectin domain family 1 member B)
- SACK1E (scaffolding CK1 anchoring protein E)
- GNAS (GNAS complex locus)
- CCND3 (cyclin D3)
- GRN (granulin precursor)
- DEGS1 (delta 4-desaturase, sphingolipid 1)
- EIF4G1 (eukaryotic translation initiation factor 4 gamma 1)
- DDX5 (DEAD-box helicase 5)
- CD47 (CD47 molecule)
- LSR (lipolysis stimulated lipoprotein receptor)
- ACTR5 (actin related protein 5)
- ZC2HC1C (zinc finger C2HC-type containing 1C)
- GMIP (GEM interacting protein)
- MOG (myelin oligodendrocyte glycoprotein)
- JMJD6 (jumonji domain containing 6, arginine demethylase and lysine hydroxylase)
- DLX4 (distal-less homeobox 4)
- CDKL5 (cyclin dependent kinase like 5)
- RRP12 (ribosomal RNA processing 12 homolog)
- EIF4E2 (eukaryotic translation initiation factor 4E family member 2)
- CIZ1 (CDKN1A interacting zinc finger protein 1)
- CR2 (complement C3d receptor 2)
- TGFBR2 (transforming growth factor beta receptor 2)
